vemurafenib homo sapiens gpl6244 gse24862 chdir
Homo sapiens, Enrichr library Drug Perturbations from GEO 2014

Study: GSE24862
Set type: genes differentially expressed after treatment with a drug or compound
Resource: http://www.ncbi.nlm.nih.gov/geo/

Up-regulated or higher (54):
ZEB2, LYPD6, P2RX7, LOC441233, LDB1, RNF122, H3C12, LOC100131860, DLEU1, PLD1, DHRS3, RNA28S5, SNORD116-20, EPCAM, HCAR2, PPM1K, LRRTM4, ADHFE1, RARB, FBXO16, AMZ2P1, PLK2, IFIT1, BMF, H1-1,
CRACR2A, PCDH18, SCN9A, ACAN, IFT70B, ZSCAN31, ID3, TOB1, SIAE, MARCKS, AKR1B10, LCTL, BCL2L11, ACBD7, LINC00537, PPARGC1A, TP53INP1, KLF15, MIR15A, CPM, ZNF608, H2BC18, H1-5, LIMK2, SESN3,
GASK1B, LINC00312, H3C11, ABHD4
